# LJP006 HME1 24H-dasatinib-1.11

Organism: Homo sapiens
Source: Enrichr library LINCS L1000 Chem Pert
Set type: genes differentially expressed after treatment with a drug or compound
Resource: https://clue.io/

Up-regulated or higher (94):
- ABCA1 (ATP binding cassette subfamily A member 1)
- ABHD4 (abhydrolase domain containing 4, N-acyl phospholipase B)
- ADH1B (alcohol dehydrogenase 1B (class I), beta polypeptide)
- AKR1C1 (aldo-keto reductase family 1 member C1)
- AKR1C2 (aldo-keto reductase family 1 member C2)
- AKR1C3 (aldo-keto reductase family 1 member C3)
- ALDH1A1 (aldehyde dehydrogenase 1 family member A1)
- BTG1 (BTG anti-proliferation factor 1)
- C1R (complement C1r)
- C1S (complement C1s)
- C3 (complement C3)
- CA12 (carbonic anhydrase 12)
- CD163 (CD163 molecule)
- CFD (complement factor D)
- CP (ceruloplasmin)
- CPT1A (carnitine palmitoyltransferase 1A)
- CRABP1 (cellular retinoic acid binding protein 1)
- CREB1 (cAMP responsive element binding protein 1)
- CXADR (CXADR cell adhesion molecule)
- CYB561 (cytochrome b561)
- EFEMP1 (EGF-like fibulin extracellular matrix protein 1)
- EPHX1 (epoxide hydrolase 1)
- FABP4 (fatty acid binding protein 4)
- FBLN1 (fibulin 1)
- FCGBP (Fc gamma binding protein)
- FOXO4 (forkhead box O4)
- FTH1 (ferritin heavy chain 1)
- FXYD3 (FXYD domain containing ion transport regulator 3)
- GAA (alpha glucosidase)
- GBP2 (guanylate binding protein 2)
- GLRX (glutaredoxin)
- GOLGA8B (golgin A8 family member B)
- GPNMB (glycoprotein nmb)
- GRN (granulin precursor)
- HEPH (hephaestin)
- HLA-DRA (major histocompatibility complex, class II, DR alpha)
- HOXA5 (homeobox A5)
- IFITM1 (interferon induced transmembrane protein 1)
- IGBP1 (immunoglobulin binding protein 1)
- IGFBP2 (insulin like growth factor binding protein 2)
- IGFBP5 (insulin like growth factor binding protein 5)
- IKBKE (inhibitor of nuclear factor kappa B kinase subunit epsilon)
- KLF10 (KLF transcription factor 10)
- KLF4 (KLF transcription factor 4)
- LETMD1 (LETM1 domain containing 1)
- LGALS3BP (galectin 3 binding protein)
- LMOD1 (leiomodin 1)
- MEIS1 (Meis homeobox 1)
- MGP (matrix Gla protein)
- MXI1 (MAX interactor 1, dimerization protein)
- NDRG1 (N-myc downstream regulated 1)
- NEAT1 (nuclear paraspeckle assembly transcript 1)
- NFATC4 (nuclear factor of activated T cells 4)
- NFKBIA (NFKB inhibitor alpha)
- NR4A2 (nuclear receptor subfamily 4 group A member 2)
- NRCAM (neuronal cell adhesion molecule)
- NUPR1 (nuclear protein 1, transcriptional regulator)
- OXA1L (OXA1L mitochondrial inner membrane insertase)
- PBX1 (PBX homeobox 1)
- PDGFD (platelet derived growth factor D)
- PDK4 (pyruvate dehydrogenase kinase 4)
- PEG10 (paternally expressed 10)
- PEX11A (peroxisomal biogenesis factor 11 alpha)
- PLAGL1 (PLAG1 like zinc finger 1)
- PLCB4 (phospholipase C beta 4)
- PLEKHA5 (pleckstrin homology domain containing A5)
- PLIN2 (perilipin 2)
- PROS1 (protein S)
- PTGER4 (prostaglandin E receptor 4)
- RARRES1 (retinoic acid receptor responder 1)
- RGS16 (regulator of G protein signaling 16)
- RHOBTB3 (Rho related BTB domain containing 3)
- RNASET2 (ribonuclease T2)
- RPL31 (ribosomal protein L31)
- S100A4 (S100 calcium binding protein A4)
- SELENOP (selenoprotein P)
- SERPINA3 (serpin family A member 3)
- SERPING1 (serpin family G member 1)
- SGCE (sarcoglycan epsilon)
- SLC38A1 (solute carrier family 38 member 1)
- SNAP25 (synaptosome associated protein 25)
- SPINK2 (serine peptidase inhibitor Kazal type 2)
- SQSTM1 (sequestosome 1)
- SSBP2 (single stranded DNA binding protein 2)
- STMN2 (stathmin 2)
- SVEP1 (sushi, von Willebrand factor type A, EGF and pentraxin domain containing 1)
- SYT1 (synaptotagmin 1)
- TMT1A (thiol methyltransferase 1A)
- TNFSF10 (TNF superfamily member 10)
- TPP1 (tripeptidyl peptidase 1)
- TSC22D3 (TSC22 domain family member 3)
- WT1 (WT1 transcription factor)
- XIST (X inactive specific transcript)
- ZMIZ1 (zinc finger MIZ-type containing 1)

Down-regulated or lower (49):
- ANXA3 (annexin A3)
- ARHGAP29 (Rho GTPase activating protein 29)
- CAV2 (caveolin 2)
- CCND1 (cyclin D1)
- CDC42 (cell division cycle 42)
- CKAP4 (cytoskeleton associated protein 4)
- CNN3 (calponin 3)
- CRIM1 (cysteine rich transmembrane BMP regulator 1)
- DKK1 (dickkopf Wnt signaling pathway inhibitor 1)
- EBP (EBP cholestenol delta-isomerase)
- EPHA2 (EPH receptor A2)
- F3 (coagulation factor III, tissue factor)
- FOSL1 (FOS like 1, AP-1 transcription factor subunit)
- G0S2 (G0/G1 switch 2)
- HMGCS1 (3-hydroxy-3-methylglutaryl-CoA synthase 1)
- HSPA8 (heat shock protein family A (Hsp70) member 8)
- IDI1 (isopentenyl-diphosphate delta isomerase 1)
- IGHD (immunoglobulin heavy constant delta)
- ITGA6 (integrin subunit alpha 6)
- ITGB5 (integrin subunit beta 5)
- KPNB1 (karyopherin subunit beta 1)
- KRT14 (keratin 14)
- LSM5 (LSM5 homolog, U6 small nuclear RNA and mRNA degradation associated)
- MSMO1 (methylsterol monooxygenase 1)
- NIBAN1 (niban apoptosis regulator 1)
- PDGFA (platelet derived growth factor subunit A)
- PDLIM2 (PDZ and LIM domain 2)
- PLAC8 (placenta associated 8)
- PLGRKT (plasminogen receptor with a C-terminal lysine)
- PLK1 (polo like kinase 1)
- PRKCH (protein kinase C eta)
- PRSS23 (serine protease 23)
- RBM25 (RNA binding motif protein 25)
- RPS4Y1 (ribosomal protein S4 Y-linked 1)
- SCML1 (Scm polycomb group protein like 1)
- SERPINB2 (serpin family B member 2)
- SERPINE1 (serpin family E member 1)
- SNRPB (small nuclear ribonucleoprotein polypeptides B and B1)
- STEAP1 (STEAP family member 1)
- SUV39H1 (SUV39H1 histone lysine methyltransferase)
- TACSTD2 (tumor associated calcium signal transducer 2)
- TBC1D9 (TBC1 domain family member 9)
- TM4SF1 (transmembrane 4 L six family member 1)
- TPM1 (tropomyosin 1)
- TPSAB1 (tryptase alpha/beta 1)
- TUBB2A (tubulin beta 2A class IIa)
- TUBB6 (tubulin beta 6 class V)
- UAP1 (UDP-N-acetylglucosamine pyrophosphorylase 1)
- UBE2S (ubiquitin conjugating enzyme E2 S)
